atropine methonitrate-3116
Homo sapiens, Enrichr library Old CMAP

Set type: genes differentially expressed after treatment with a drug or compound
Resource: http://www.broadinstitute.org/cmap/

Up-regulated or higher (100):
ABI2, ABI3BP, ACRV1, ACSM1, AFF4, ANXA2P3, ATF7, ATP2A3, BMERB1, BMP7, BTF3P11, CALB2, CASZ1, CD40, CD47, CD79B, CEACAM1, CEACAM4, CELP, CELSR3, CHI3L1, CHRNE, CLCA1, CLTC, COBLL1,
COL14A1, COL6A1, CSPG4, DAB2, DNAJC28, DPYSL3, EDRF1, ELAC2, EREG, ESR1, EZH1, FADS3, FAM86C1P, FBXW10B, FGFBP1, FGFR2, FUBP1, GABRR2, GJA4, GRM7, GRM8, H4C1, HPD, IFI44, IGF2-AS,
IGFBP3, IRS4, KSR1, LOC730101, MAGEA5P, MAL, MAPT, MAU2, MEAK7, MINDY3, MTHFR, MXRA8, MYF5, NBL1, NFIX, NFKBIB, NUP54, OR2F1, OR2H2, PAK4, PDZD7, PLA2G5, PTGDS, PTGIS, RAB11FIP3,
RASL11B, RECQL5, RIF1, RPLP2, SCAND2P, SCIN, SLC12A7, SLC18A2, SLC4A8, SNAPC5, SPHK2, SRR, TBX6, TGFB1, THRB, THSD7A, TMEM177, TRIM2, TTLL7, UPK3B, VPS41, XRCC4, YLPM1, YPEL1, ZNF407

Down-regulated or lower (100):
- TNFSF9 (TNF superfamily member 9)
- SLC25A23 (solute carrier family 25 member 23)
- TSPAN14 (tetraspanin 14)
- NXPH4 (neurexophilin 4)
- RPL23AP32 (ribosomal protein L23a pseudogene 32)
- FGF9 (fibroblast growth factor 9)
- PARP16 (poly(ADP-ribose) polymerase family member 16)
- LRP6 (LDL receptor related protein 6)
- SH3GL1 (SH3 domain containing GRB2 like 1, endophilin A2)
- A1CF (APOBEC1 complementation factor)
- SETD1A (SET domain containing 1A, histone lysine methyltransferase)
- LRRC20 (leucine rich repeat containing 20)
- VNN2 (vanin 2)
- TM7SF3 (transmembrane 7 superfamily member 3)
- GNRH1 (gonadotropin releasing hormone 1)
- POLL (DNA polymerase lambda)
- CIAO3 (cytosolic iron-sulfur assembly component 3)
- APH1B (aph-1B gamma-secretase subunit)
- NECTIN2 (nectin cell adhesion molecule 2)
- UNC13B (unc-13 homolog B)
- DDX31 (DEAD-box helicase 31)
- TRPV6 (transient receptor potential cation channel subfamily V member 6)
- KIF13B (kinesin family member 13B)
- SPRY1 (sprouty RTK signaling antagonist 1)
- SCGB2A2 (secretoglobin family 2A member 2)
- IGLV1-44 (immunoglobulin lambda variable 1-44)
- ASTE1 (asteroid structure-specific endonuclease 1)
- LTBP3 (latent transforming growth factor beta binding protein 3)
- ATPAF2 (ATP synthase mitochondrial F1 complex assembly factor 2)
- ITGA10 (integrin subunit alpha 10)
- H2AC14 (H2A clustered histone 14)
- ISG15 (ISG15 ubiquitin like modifier)
- MAP3K12 (mitogen-activated protein kinase kinase kinase 12)
- PFKFB4 (6-phosphofructo-2-kinase/fructose-2,6-biphosphatase 4)
- B3GNT1
- ALS2CL (ALS2 C-terminal like)
- GLCE (glucuronic acid epimerase)
- GBF1 (golgi brefeldin A resistant guanine nucleotide exchange factor 1)
- FOSL1 (FOS like 1, AP-1 transcription factor subunit)
- JAM2 (junctional adhesion molecule 2)
- JMJD4 (jumonji domain containing 4)
- C5AR1 (complement C5a receptor 1)
- OR1D2 (olfactory receptor family 1 subfamily D member 2)
- PNOC (prepronociceptin)
- SIL1 (SIL1 nucleotide exchange factor)
- GSTM2 (glutathione S-transferase mu 2)
- ZNF552 (zinc finger protein 552)
- ZNF74 (zinc finger protein 74)
- SNX15 (sorting nexin 15)
- RANBP17 (RAN binding protein 17)
- USP5 (ubiquitin specific peptidase 5)
- SMPD2 (sphingomyelin phosphodiesterase 2)
- EXOC6B (exocyst complex component 6B)
- RAB33A (RAB33A, member RAS oncogene family)
- KLRG1 (killer cell lectin like receptor G1)
- DYRK3 (dual specificity tyrosine phosphorylation regulated kinase 3)
- MICALL2 (MICAL like 2)
- PLCD1 (phospholipase C delta 1)
- SLC29A3 (solute carrier family 29 member 3)
- DNM3 (dynamin 3)
- S1PR4 (sphingosine-1-phosphate receptor 4)
- FOXO4 (forkhead box O4)
- DFFB (DNA fragmentation factor subunit beta)
- TMEM53 (transmembrane protein 53)
- GIT1 (GIT ArfGAP 1)
- STX11 (syntaxin 11)
- TAS2R4 (taste 2 receptor member 4)
- FBXW7 (F-box and WD repeat domain containing 7)
- CYP17A1 (cytochrome P450 family 17 subfamily A member 1)
- CAMK4 (calcium/calmodulin dependent protein kinase IV)
- CNTN1 (contactin 1)
- ZNF816 (zinc finger protein 816)
- SLITRK5 (SLIT and NTRK like family member 5)
- ASPN (asporin)
- MLPH (melanophilin)
- PDPR (pyruvate dehydrogenase phosphatase regulatory subunit)
- CNR2 (cannabinoid receptor 2)
- IL3RA (interleukin 3 receptor subunit alpha)
- ERN2 (endoplasmic reticulum to nucleus signaling 2)
- KCNS1 (potassium voltage-gated channel modifier subfamily S member 1)
- H1-5 (H1.5 linker histone, cluster member)
- MTNAP1 (mitochondrial nucleoid associated protein 1)
- AXIN1 (axin 1)
- NOL10 (nucleolar protein 10)
- MRTFB (myocardin related transcription factor B)
- GLRA1 (glycine receptor alpha 1)
- AP1G2 (adaptor related protein complex 1 subunit gamma 2)
- UBTD1 (ubiquitin domain containing 1)
- RAB3D (RAB3D, member RAS oncogene family)
- KBTBD4 (kelch repeat and BTB domain containing 4)
- LOC100287025
- MEFV (MEFV innate immunity regulator, pyrin)
- MACF1 (microtubule actin crosslinking factor 1)
- IQSEC2 (IQ motif and Sec7 domain ArfGEF 2)
- LOC390998
- CROT (carnitine O-octanoyltransferase)
- IL2 (interleukin 2)
- TRAF1 (TNF receptor associated factor 1)
- B4GALT2 (beta-1,4-galactosyltransferase 2)
- LINC00216 (long independently transcribed non-coding RNA 216)
